Set: vitamin c_mus musculus_gpl6246_gse32994
Species: Mus musculus (genes given as human orthologs)
Database: Harmonizome dataset GEO Signatures of Differentially Expressed Genes for Small Molecules
Study: GSE32994
Link: http://www.ncbi.nlm.nih.gov/geo/query/acc.cgi?acc=GSE32994
Set type: small molecule perturbation
Association: gene-small molecule associations by differential expression of gene following small molecule perturbation
Measurement: gene expression by microarray

Increased expression (133):
TFRC CARS1 P4HA1 CCDC116 ALDH1A2 NARS1 RGS4 OR2T4 PCDHB11 S100A14 CIART BNIP3 CHCHD10 H2BC17 ZNF169 GABRB2 HOXD8 SERPINE1 OR9I1 KRTAP5-2 MACROD2 MTERF2 CHAC2 GDPD1 ANKRD37
FIBIN KLHDC7A GZMH SLC7A11 RASGRP3 L3MBTL4 PCDHB17P SLC6A9 MGLL HBEGF H2AC6 OR2D2 HMOX1 NUPR1 SLC7A3 RPS3A PFKL SLC40A1 CPEB1 TSPAN7 RGS16 RAB39B SPRR2E ARHGEF2 PDK1
DPPA3 FAM20A RALYL CCN2 NARF ZNF761 ACHE SLC7A5 CDH10 CCL20 OLR1 HDHD3 KRT6A TNFSF9 MTHFD2 ELOVL4 PCK2 IARS1 CCN4 SLC16A3 TNFSF15 HDX CCR2 AARS1 KCNA5
OR6C70 FBXL16 KLK14 POP1 RHBDD2 SERPINA1 NEXN MLH3 ICA1 INHBA NPY ZSCAN22 CHAC1 PPP1R26 MCAM PLK2 KIF5C MTM1 GADD45A CCR9 NEUROD6 FIMP1 HERPUD1 UNC13C FAM220A
CARD6 CYP4A22 FAM110B DDX49 TSPAN12 GPT2 SLC3A2 FZD3 OR51F2 AK4 IER3 BTLA KRT19 IL4I1 CTH CA6 POLR1HASP MYCN NPY1R ERO1A CD70 ITGA8 OR1M1 KPRP ASNS
ACOT2 VEGFA MARS1 NPR3 C17orf100 KCNJ4 TNFSF18 VLDLR

Decreased expression (183):
TOP2A, SGK1, GAS2L3, BNC1, OAS1, SNORD47, RAD51C, KNG1, TPX2, FOXL1, GBP2, OLFML2B, TGFBR3, SLC14A1, PPBP, SRPX, AQP1, C1S, PLAC8, CEP192, PRIM1, HAUS6, ANGPTL2, NUSAP1, PHF20,
AHRR, KCNJ2, PCLAF, S100A4, HGF, SHCBP1, BUB1, LY6E, CLEC4C, CCNB1, SERPING1, IDI1, TNN, CD34, ECT2, ENPP3, HMMR, CRISPLD1, SELP, NCAPG, IL18, FUT4, POC1B, NR2F6, ASPM,
PCNP, HPGD, SGO2, TPBG, PDE4D, SPAG5, ZNF780B, FANCI, RPP40, ITGB7, KIF11, POLE2, DIAPH3, KIF22, DEPDC1, S1PR3, POLD3, H2BC9, IGFBP4, CTAG2, B4GALT5, PIMREG, PENK, CDC25C, NUF2,
SKA3, IFIT1, IBSP, H2BC14, OLFML3, RARRES1, XDH, IL1R1, APOD, BUB1B, NSG1, KIF4A, AMPD3, MELK, SELENOW, ANPEP, KIR3DL2, H2BC15, NCAPD2, LSM5, KIF20B, TMEM26, CDKN2C, CLEC2D, ANLN,
HMGB1, CHAF1B, DDX60, BST2, PGM2, ZNF443, MBNL3, SFRP4, FUT1, DLGAP5, CDA, GLIPR1, H1-1, IRF7, C11orf87, H1-6, DPT, AS3MT, HAUS5, CALML3, EPHA1, CSPP1, H4C4, PBK, ATP10A,
KIF2C, PMCH, G6PD, KNSTRN, GBP3, OR6N2, SNORD58B, KIF23, ARHGAP18, ANGPT1, SLFN13, NAPRT, NAV1, GEN1, PHF11, GPR61, PCBD1, B3GNT9, BRINP3, LCTL, VEGFD, ABCD2, CYCS, CKAP2L, FEM1A,
TMEM106A, INSIG1, ALDH1L1, CRIP1, PLK1, TK1, CENPP, EPHX2, SPON2, RRM1, IFIT3, CXCL5, BIRC5, UHRF1, CLSPN, SNED1, UBLCP1, TRIP13, TFAP2B, CDK1, SLC27A3, UBE2L6, TSPAN11, MAF, PARP14,
KIF15, LSS, NEK2, A4GALT, SERPINB1, CCNB2, SPRR1A, RTP4
